# LJP005 BT20 3H-SU-11274-1.11

Organism: Homo sapiens
Source: Enrichr library LINCS L1000 Chem Pert
Set type: genes differentially expressed after treatment with a drug or compound
Resource: https://clue.io/

Up-regulated or higher (30):
- APOBEC3G (apolipoprotein B mRNA editing enzyme catalytic subunit 3G)
- ASPN (asporin)
- BCL2A1 (BCL2 related protein A1)
- BID (BH3 interacting domain death agonist)
- CADM1 (cell adhesion molecule 1)
- CAPN3 (calpain 3)
- CCL5 (C-C motif chemokine ligand 5)
- CFD (complement factor D)
- DDX3Y (DEAD-box helicase 3 Y-linked)
- DLK1 (delta like non-canonical Notch ligand 1)
- DNAJA3 (DnaJ heat shock protein family (Hsp40) member A3)
- EPHA4 (EPH receptor A4)
- ETV5 (ETS variant transcription factor 5)
- GABRP (gamma-aminobutyric acid type A receptor subunit pi)
- GAS1 (growth arrest specific 1)
- GNLY (granulysin)
- IGL (immunoglobulin lambda locus)
- JCHAIN (joining chain of multimeric IgA and IgM)
- KDM5D (lysine demethylase 5D)
- KRT23 (keratin 23)
- MKNK1 (MAPK interacting serine/threonine kinase 1)
- MPZL2 (myelin protein zero like 2)
- MSLN (mesothelin)
- NPY1R (neuropeptide Y receptor Y1)
- RPS4Y1 (ribosomal protein S4 Y-linked 1)
- S100P (S100 calcium binding protein P)
- SCD (stearoyl-CoA desaturase)
- SLC6A14 (solute carrier family 6 member 14)
- SLCO3A1 (solute carrier organic anion transporter family member 3A1)
- SMYD2 (SET and MYND domain containing 2)

Down-regulated or lower (15):
PRUNE2 SLC27A2 MAP7 TMEM176B RASA4 PSIP1 MARCKS XIST ARID4B CCN1 HLA-DQB1 HNRNPH3 MATN2 ENPP2 IFITM3
